# AC-40-KV26_0.01uM

Organism: Homo sapiens
Source: Harmonizome dataset NIBR DRUG-seq U2OS MoA Box Gene Expression Profiles
Set type: drug perturbation
Association: gene-drug perturbation associations by differential expression of gene following drug perturbation
Measurement: gene expression by RNA-seq

Dose=0.01uM, Felodipine, Calcium Channel Blockers targeting CACNA1C, CACNA1D, CACNA1S, CACNA1A, CACNA1E, CACNB1, CACNB4, CACNG1 (Novartis, 3333)

Increased expression (10):
- RPS4X (ribosomal protein S4 X-linked)
- LSM7 (LSM7 homolog, U6 small nuclear RNA and mRNA degradation associated)
- RPS15A (ribosomal protein S15a)
- RPS11 (ribosomal protein S11)
- UQCRQ (ubiquinol-cytochrome c reductase complex III subunit VII)
- RPS13 (ribosomal protein S13)
- RPL23 (ribosomal protein L23)
- ZNF90 (zinc finger protein 90)
- AKR1B15 (aldo-keto reductase family 1 member B15)
- RPS23 (ribosomal protein S23)

Decreased expression (6):
- SLC52A2 (solute carrier family 52 member 2)
- HDGFL2 (HDGF like 2)
- EEF2 (eukaryotic translation elongation factor 2)
- EIF3C (eukaryotic translation initiation factor 3 subunit C)
- CBX1 (chromobox 1)
- CCNE1 (cyclin E1)

Link: https://pubchem.ncbi.nlm.nih.gov/compound/3333
